Organism: Homo sapiens
Source: Harmonizome dataset Carcinogenome Chemical Perturbation Carcinogenicity Signatures
Set type: small molecule perturbation
Association: gene-small molecule perturbation associations by differential expression of gene following small molecule perturbation
Measurement: gene expression by L1000 assay

Increased expression (43):
LAGE3, WIF1, FAIM, NMT1, PLSCR3, MMP11, KREMEN2, SLC27A3, AP4M1, PLEKHJ1, CEP70, DNM1, SLC10A3, HSD17B11, MKS1, IP6K1, PTPRF, MOSPD3, HIRA, ARID5B, RTL8A, JRK, ALX3, SLC12A9, SLC5A2,
AEBP1, PTK7, CYB5R3, CUTA, FARP1, FKBPL, ANGPTL8, MUC1, SNAP29, MBNL1, SDC3, CEP131, CHD8, CTRB2, CBFA2T3, ZW10, SERPINI2, SMIM40

Decreased expression (41):
- UBE3C (ubiquitin protein ligase E3C)
- PCCB (propionyl-CoA carboxylase subunit beta)
- PGAM4 (phosphoglycerate mutase family member 4)
- CDC25B (cell division cycle 25B)
- HMG20B (high mobility group 20B)
- THAP11 (THAP domain containing 11)
- LYPLA1 (lysophospholipase 1)
- CIAPIN1 (cytokine induced apoptosis inhibitor 1)
- MSMO1 (methylsterol monooxygenase 1)
- CAB39 (calcium binding protein 39)
- PFKP (phosphofructokinase, platelet)
- TSPAN3 (tetraspanin 3)
- UBL5 (ubiquitin like 5)
- MCM3 (minichromosome maintenance complex component 3)
- DNTTIP2 (deoxynucleotidyltransferase terminal interacting protein 2)
- MSN (moesin)
- ICAM3 (intercellular adhesion molecule 3)
- PGK1 (phosphoglycerate kinase 1)
- SACS (sacsin molecular chaperone)
- SBNO1 (strawberry notch homolog 1)
- PTPN20 (protein tyrosine phosphatase non-receptor type 20)
- GALNT11 (polypeptide N-acetylgalactosaminyltransferase 11)
- TRAPPC8 (trafficking protein particle complex subunit 8)
- TRAF6 (TNF receptor associated factor 6)
- CCT7 (chaperonin containing TCP1 subunit 7)
- NETO2 (neuropilin and tolloid like 2)
- MYC (MYC proto-oncogene, bHLH transcription factor)
- FZD7 (frizzled class receptor 7)
- CUEDC2 (CUE domain containing 2)
- AKIRIN1 (akirin 1)
- CUTC (cutC copper transporter)
- NAE1 (NEDD8 activating enzyme E1 subunit 1)
- ATP6V1G1 (ATPase H+ transporting V1 subunit G1)
- CST7 (cystatin F)
- AKR1B1 (aldo-keto reductase family 1 member B)
- URI1 (URI1 prefoldin like chaperone)
- STX10 (syntaxin 10)
- ATP5F1B (ATP synthase F1 subunit beta)
- ARID4B (AT-rich interaction domain 4B)
- SEC61A2 (SEC61 translocon subunit alpha 2)
- NIP7 (nucleolar pre-rRNA processing protein NIP7)

Gene set: CRCGN015_MCF10A.WT.HP_24H:A04
DMSO perturbation at 24 h in MCF10A.WT.HP (Carcinogenome)
